# CRCGN015_MCF10A.TP53.M_24H:L21

Organism: Homo sapiens
Source: Harmonizome dataset Carcinogenome Chemical Perturbation Carcinogenicity Signatures
Set type: small molecule perturbation
Association: gene-small molecule perturbation associations by differential expression of gene following small molecule perturbation
Measurement: gene expression by L1000 assay

3,3'-dichlorobenzidine 10.75 um perturbation at 24 h in MCF10A.TP53.M (Carcinogenome)

Increased expression (286):
PPARG AGR2 EPHB2 GATA3 KDM5A HBA1 HBB OLFML2B PHKA1 MCUR1 IL6ST GSK3B CTR9 IBTK TFF1 TBCA LORICRIN ZBTB38 FAR2 PLEKHA4 CCDC169-SOHLH2 FKBP10 PPP1R14B CSNK1A1 BCS1L
RALGAPB HNRNPR AP5M1 LOC124907090 MAEA SLC75A1 CGGBP1 SLC16A7 ACSS3 ADIPOR2 C1QTNF3 PCOLCE PROCR S100P TACC3 LONP2 PTBP3 TBC1D4 ZNF384 IGF1 PECR DCPH1 MRFAP1L1 CHL1 FKBP5
MAPRE1 MUL1 PRPS2 RHOT2 PIAS3 TBC1D1 HSDL2 CD248 TBC1D16 LRPAP1 SRPX POLR2B PYCR1 ZBED5 CAPN7 ACP6 PCDHB13 ARHGAP10 ANKRD17 ARID4B PLA2G2A IL13RA2 GINS2 XRCC5 LIPG
DTYMK CERS6 MYBL2 RBM28 SPANXA1 PLEK2 KAT6B MRPL16 SEMA3A PTGES SCAF8 SNX24 NCBP2 CRH S100A10 MGST3 ALX1 KIF1B RBM10 VAPA ADIPOQ ZPR1 GNA12 ACACB LACTB2
SLC25A13 NFKBIA EMD COPZ2 RAP1GDS1 CXCL3 MKLN1 CCNG1 PLSCR3 ADD1 ITGA5 LPL RBMX KRT75 GET1 UTP20 CD5 TMEM38B GALNT10 TCN1 TCTN2 RBM39 KRT10 TIMP4 RWDD1
HCFC2 RSAD1 ATP12A CLCN3 NAPG PLIN1 FUS DCTN5 PSMC6 SRFBP1 PORCN SMAGP DDAH2 SUN2 VMP1 HARS1 FAM20B FABP4 NRN1 PCDHB16 TSPAN5 DHRS9 SMAD2 TRAM2 ARL6IP5
GAGE8 PCDHB12 LMNA NOP14 RBP1 GSTA4 XPC ACSM5 HSD17B10 GRB14 DCPS SP3 GTF2IRD1 SLC25A11 ELP5 ATP5ME ANXA6 YAF2 FXYD1 CXCL2 NSA2 ESD CTDP1 BANP DNAJC1
FBL TRPC4AP MPZL1 SLIRP TMEM33 FNDC4 UBE2M BDH1 MCL1 SKIC2 PLA2G15 GTPBP3 NSMF PTPRD TBC1D9B COX6B1 RSRC2 TOE1 KCTD11 RPS6KC1 NFKBIB SMPD4 SLC19A2 ARL6IP1 NECAB3
TUBA3C MRPL23 TRAF5 NPM1 KRTAP5-2 GLO1 POF1B ETFB TIMM9 PPP2R2A SH2D1A TJP2 EMC8 MCF2L FERMT2 FLVCR2 STX17 TRA2B RSRC1 KCNQ1 COQ3 NDUFV2 BAALC ACSL1 SERPINB6
KIAA0232 TOR1AIP1 NDUFS1 GADD45G TAB2 INTS6 MARCHF7 ITGAV SRSF6 CLINT1 COL1A1 CACNB2 STAT5A ENO2 WSB2 RBM14-RBM4 COX6C ERCC1 SLC30A9 HEATR3 SSR2 ERO1A FBXL4 PLXDC2 PINLYP
ARID4A SEC61A1 TARS1 PRKCH ADNP EFEMP2 USF2 FAM168B CLTC COG4 PF4 MBNL2 TRAF1 CEPT1 POLA1 MLF1 MEOX2 GMPPA DHX15 CIDEC LRBA SEC31A UGGT1 SF3B1 PRRC2A
DHX38 UGCG NID2 CRY1 MPHOSPH10 LIN7A CTPS1 GGPS1 EIF4B CXCL8 DACH1

Decreased expression (468):
NPDC1, KIF14, STXBP2, CCNB2, GRN, SGK1, ACAA1, REEP5, ASPM, PRTN3, EXT1, VIPR1, POMK, HDAC9, KIF23, CDKN2A, SPIB, KIF18A, AGER, PNPLA6, RBM41, FZD2, ZNF551, PARP6, RNF111,
MPO, AUNIP, ZNF667, LARP6, HOXB13, ELANE, RBM15B, PTPRK, GGTLC1, IREB2, ARNT2, FKBP4, FZD10, FCN3, IFI27, DNAJA3, CD200R1, PDE9A, INTS14, PTPN14, VPREB3, CEP152, NGF, PCLAF, AZU1,
KLK2, NHEJ1, CA4, POLH, CARD9, FOXF2, SCGB2A1, ACP2, CSPP1, FBXL8, ALOX5, CDKN2B, KLHL12, ATP11B, POLR2M, RBM38, DUSP14, PMCH, PLA2G4A, CYBC1, CPLX3, PYCARD, ZNF12, THSD4, MSLN,
HHLA2, IVNS1ABP, SLC17A4, GUCA2B, MOB3B, OIP5, GABRP, AQP8, SECTM1, CXCL9, POMZP3, IDO1, KL, ZNF304, INSL5, ANAPC2, PRPSAP1, SCGB1A1, LTBP4, KIF11, WDR73, DNAJC15, METTL25B, CENPF, RNASE2,
VAMP1, LRP5, PLPPR3, PSMD10, UGT1A8, SUPV3L1, IDUA, SPAG5, SLC2A11, BPHL, ISOC1, DBF4B, SLC38A10, PTPN9, DCP2, SEZ6L2, UBE2O, ADAM23, MYZAP, IL4R, TCP11, MS4A12, MICAL2, H2BC5, AIFM2,
CA7, CACNA2D3, IL10RB, ATP6V0D1, CORT, CHRFAM7A, CDK3, HMG20A, RGS19, PIK3CA, ZNF512B, MARCHF8, MYO1F, SFTPD, LAMP2, BAHD1, PYY, TUBB4A, MYD88, GPR18, SP140, MCTP2, ICE2, RNF19B, NKRF,
FOLH1, FBXO41, HEXA, PRSS12, ZNF362, GCG, INAVA, AIRIM, TRPV6, SSR4, H2AC19, ROGDI, KCNH2, LPAR3, BCL2A1, EPHX1, ACP3, RAI14, RENBP, LAMC3, RAB3B, FRZB, NPFFR1, MBTD1, RAB38,
ZBTB48, ETV5, DLX5, WDR91, POLR1B, RRAGB, RFNG, DHCR24, CLEC10A, KCNN2, NXN, TMEM183A, NEFH, AP3B2, TMEM35B, VCPKMT, SERPINA1, CYP4B1, RGCC, CXADR, TEX11, RPH3A, SPINT1, TMED3, NLRX1,
ISG20, PSMB10, VTCN1, RAB43, KLHL7, ASIC3, MARK1, TRANK1, SLC20A2, CD79B, TMEM254, RPUSD2, SCNN1D, SFT2D2, KCNK2, SKIC8, CAMSAP2, PADI4, SCGB1D2, RNPEP, ST20-MTHFS, TSPAN2, NAB2, CCDC106, LYZL6,
LRFN3, PTPN7, TEX2, EDIL3, MINPP1, CEP97, ICAM4, SH2B2, MAPK12, ORC6, TAF4B, TFEC, ARHGEF4, TNFRSF21, ATXN10, DPP4, RIPK4, SHB, CNTRL, KIT, CCL5, OR51E2, WDR45B, NEDD9, GABRG3,
SYN3, NRBP1, PSTPIP1, CUBN, NVL, PDK2, TESK1, NEK2, CCR6, SLC30A4, YEATS4, SOCS2, CDC42EP3, CD101, NTRK1, ZKSCAN4, PELI1, FOXE1, TTLL7, CXCL11, CPA2, MS4A3, AURKC, PGAP4, PAPSS1,
SLC30A10, SLC34A2, PSORS1C1, MUC16, TUBGCP5, AKIP1, TRIP4, COL17A1, KLK11, DIPK1A, NEO1, BCAT1, FZD1, VPS37C, CNNM1, RMDN3, USP13, FNDC8, ZNF500, WASF1, CORO2A, HOOK3, ZNF16, ADORA2A, ANKRD40CL,
ARHGAP15, CD40, KLKB1, TK1, IL15RA, PLAAT1, MTOR, H2BC21, RIMS1, ENTPD5, POLK, SCTR, SLC7A9, UNC13A, NCAPH, SEMG1, PRMT8, JAG1, SLC24A3, SHCBP1L, RNF7, RASIP1, TUBAL3, PDXDC1, CDCA8,
MYL9, PPM1B, IFT57, RAB6B, PEDS1, CERS4, LAMP3, SLC12A1, MYBL1, GID4, ARG2, IRAG2, PRSS8, SEMG2, SLCO2A1, GAL3ST1, NHERF2, PLEKHA1, BCL11A, GRIN2A, CRB1, OBP2B, PPEF1, REXO5, EHD3,
DAZL, GNRH1, FRAS1, ANXA4, CLIC3, NDNF, METTL22, HABP2, ACTL6A, CYP21A2, HLA-DRB4, LAP3, HERC2, SLC3A1, ZNF331, GNLY, LOC122526780, BNC1, PPOX, TRIM36, BRSK2, KCNK3, STAP1, ZFTA, WDHD1,
USP3, BSN, NECAP2, OAZ3, PRKCZ, DCTN1, XCL1, MED23, GK2, SPAST, DENND3, LRRC8D, SCN2B, JCHAIN, DEFA4, TNFSF10, SDC1, ANOS1, SLC31A2, PLPP1, KMO, MTAP, HLA-DOB, KIF15, CDHR2,
ZBTB7C, DYNC1I1, ZNF544, SLFN12, TCEAL2, MRLN, C4BPA, PRAMEF10, MTERF4, UMOD, GPR22, HS3ST3A1, WFDC1, FUT1, CX3CL1, GUCA2A, CELSR2, EVI2A, PLXNB3, DDX4, PENK, CRYM, ENTREP1, MARCHF2, SLC17A5,
DNAI2, CRELD1, THEMIS2, LILRA5, ZNF580, STYK1, CYP27B1, MIURF, ZNF132, EFNA4, GCNT2, AOPEP, HTD2, MAP3K11, B3GALT5, CEMP1, GABRR1, FSD1, ADAMDEC1, ANXA1, ONECUT2, DNASE2B, STBD1, UBQLN3, ARHGEF18,
CSF2RB, DPP8, MMP2, CCN3, ADAM29, HGD, CBLL1, SETD6, TAPT1, FAM131B, JMJD4, FANCG, ITIH3, ABCA3, CD38, H2BC6, NEDD4L, RAD50
